Set: Menadione_Hs 766T
Species: Homo sapiens
Database: Harmonizome dataset Tahoe Therapeutics Tahoe 100M Perturbation Atlas
Description: Menadione perturbation in Hs 766T cell line (Tahoe Therapeutics)
Set type: drug perturbation
Association: gene-drug perturbation associations by differential expression of gene following drug perturbation
Measurement: gene expression by RNA-seq

Increased expression (100):
IL1RAPL1, MTSS1, DPYD, MYOF, MEF2A, SLC35F3, FLNB, AHNAK, LMO7, PALM2AKAP2, PDLIM5, RAI14, CD55, ADAMTS16, NRIP1, FOXO1, GRB10, ST3GAL6, MACF1, PHLDB2, EXT1, SULF1, PSD3, SMAD3, DDX60L,
AOPEP, PRELID2, MYH9, NEK7, BCAR3, ITGA2, TRIO, ASPH, DOCK5, FNDC3B, NAV2, CDH11, MAP4K4, KCNMA1, PTK2, HSD17B2, KDM6A, CEMIP, PICALM, RBM39, HIVEP3, PDE4D, RIN2, ASAP2, AKAP13,
CDC42BPA, OSMR, MECOM, ZEB1, B4GALT5, DCBLD2, VCL, ARHGAP29, CUL4B, FUT8, SMYD3, NRCAM, SBF2, RASAL2, NRG1, AMOTL1, KIAA1217, ITGA6, ALDH1A3, SLC5A3, CAPRIN2, PARP4, ADAM10, RAD51B, ITCH,
MYO10, CDK6, FNIP1, BCL2L1, BMAL2, EFNA5, RABGAP1L, ASAP1, LAMC2, BZW1, TPM3, DOCK4, GRK5, THSD4, ANO1, EGFR, HIVEP2, NCOA3, USP12, DOCK9, ETS1, RNF217, TSC22D1, RICTOR, USP9X

Decreased expression (100):
GAPDH NDRG1 MT2A TMSB10 PTMA B2M RPS6 RPS8 TPT1 RPLP1 RPS3 RPS19 S100A10 RPL11 RPS21 IFITM3 RPLP2 RPS13 LMNA FTL HLA-B RPL37 RPL37A RPS12 RPL35A
PPDPF HSP90B1 ENO1 RPL23 RPL12 LOC112694756 S100A6 S100A2 RPS25 S100A9 RPL8 IFITM1 GNAS SH3BGRL3 CLU RPL31 RPL34 RPL19 RPL36 LDHA RPS23 RPS27 RACK1 MARCKS RPS14
RPS29 ANXA1 EIF2S2 EIF1 RPL5 RPL26 S100A11 PSMA7 RPL32 RPS24 RPS27A RPL27A LGALS1 CNRIP1 NAP1L1 RPL17-C18orf32 COX4I1 RPL7A RPL30 RPL28 YBX1 YWHAB RPL9 PGK1 MT1X
KRT17 RPL35 TAGLN2 UQCRB PFN1 GUK1 HLA-A FTH1 RPLP0 IGF2 RPS17 IFI27 RPS16 POTEF TIMP3 RPS11 NUCKS1 WASF2 IFI6 FSCN1 RPS5 RPL36A RPS4X SQLE EEF1D
